Gene list: BRD-K00486725_-666_A375_6.0_h_10.0_um
Species: Homo sapiens
Database: Harmonizome dataset LINCS L1000 CMAP Signatures of Differentially Expressed Genes for Small Molecules
Set type: small molecule perturbation
Association: gene-small molecule associations by differential expression of gene following small molecule perturbation
Measurement: gene expression by L1000 assay

Increased expression (22):
PDIA4 TES IGKC IGHM HERPUD1 SPINK4 CREB3L2 SDF2L1 SLC7A11 RABAC1 NUCB2 SEC24D IGKV4-1 XBP1 HYOU1 FBN2 GLRX DACH1 IGKV1-5 1060P11.3 FKBP11 ASNS

Decreased expression (3):
- ENC1 (ectodermal-neural cortex 1)
- MMP7 (matrix metallopeptidase 7)
- SPARC (secreted protein acidic and cysteine rich)
